Organism: Mus musculus
Source: Enrichr library RummaGEO DrugPerturbations 2025
Set type: genes differentially expressed after treatment with a drug or compound
Resource: https://rummageo.com/

Up-regulated or higher (5):
Gpc5 Ipo9 Oxtr Pth2r Tmem181a

Gene set: GSE189653,GSE203344 2 V 3 FLUOXETINE MOUSE
Study: GSE189653, GSE203344
